Dimethyl fumarate_MIA PaCa-2
Homo sapiens, Harmonizome dataset Tahoe Therapeutics Tahoe 100M Perturbation Atlas

Dimethyl fumarate perturbation in MIA PaCa-2 cell line (Tahoe Therapeutics)

Set type: drug perturbation
Association: gene-drug perturbation associations by differential expression of gene following drug perturbation
Measurement: gene expression by RNA-seq

Increased expression (100):
ERRFI1, GPRC5A, TXNRD1, EZR, TM4SF1, AHNAK, SLC38A2, DYNC1H1, HSP90B1, HSP90AB1, APP, SPAG9, PGK1, BCAR3, RTN4, HSPA5, FMNL2, UAP1, CANX, ITGB1, EEF2, ERO1A, MACF1, IGF2BP3, YWHAQ,
HSPA8, EREG, YWHAZ, ADAM17, JMJD1C, RAI1, ADGRG6, TRIP12, MYH9, SLC4A7, ITPR3, SRGAP1, PPP2R2A, LOC112694756, CENPF, PRKDC, ENO1, PHLDB2, HNRNPA2B1, HSPA9, KMT2C, LDHA, YWHAG, OGA, UBR4,
PTPN12, SYNCRIP, KMT2E, TRIO, ASAP1, XPO1, NAMPT, PODXL, YEATS2, CAPRIN2, HOOK2, DENND5A, PYGB, RERE, ANXA1, ANLN, POLR2A, FLNB, HSP90AA1, TOP1, TOP2A, PRRC2A, TMSB4X, RLF, GPAT3,
KDM3A, EEF1A1, EMP1, KPNA4, BIRC2, CD44, ZNF217, ARHGAP5, SMURF1, USP34, RBM39, USP9X, ADAR, PLK2, MATR3, SDC4, CEP170, PUM2, WWTR1, CKAP5, WDR26, AFF4, BIRC6, WDR43, IPO7

Decreased expression (100):
- MT2A (metallothionein 2A)
- TP63 (tumor protein p63)
- GAPDH (glyceraldehyde-3-phosphate dehydrogenase)
- CADM2 (cell adhesion molecule 2)
- RPS8 (ribosomal protein S8)
- RPS19 (ribosomal protein S19)
- RPL35A (ribosomal protein L35a)
- TMSB10 (thymosin beta 10)
- RPL12 (ribosomal protein L12)
- RPS6 (ribosomal protein S6)
- RPS3 (ribosomal protein S3)
- RPL37A (ribosomal protein L37a)
- RPL36 (ribosomal protein L36)
- RPS23 (ribosomal protein S23)
- PTMA (prothymosin alpha)
- FTL (ferritin light chain)
- RPL26 (ribosomal protein L26)
- ZDHHC14 (zDHHC palmitoyltransferase 14)
- RPS29 (ribosomal protein S29)
- RPL28 (ribosomal protein L28)
- RPL23 (ribosomal protein L23)
- RPLP2 (ribosomal protein lateral stalk subunit P2)
- RPS12 (ribosomal protein S12)
- SEMA3A (semaphorin 3A)
- RPS27 (ribosomal protein S27)
- RPL18 (ribosomal protein L18)
- IMMP2L (inner mitochondrial membrane peptidase subunit 2)
- NFAT5 (nuclear factor of activated T cells 5)
- GBE1 (1,4-alpha-glucan branching enzyme 1)
- EFNA5 (ephrin A5)
- RPL31 (ribosomal protein L31)
- TNS3 (tensin 3)
- SDK1 (sidekick cell adhesion molecule 1)
- RPLP1 (ribosomal protein lateral stalk subunit P1)
- RPS27A (ribosomal protein S27a)
- S100A9 (S100 calcium binding protein A9)
- RPL34 (ribosomal protein L34)
- CSMD3 (CUB and Sushi multiple domains 3)
- INTS6 (integrator complex subunit 6)
- RPL36A (ribosomal protein L36a)
- MT1X (metallothionein 1X)
- SEMA3C (semaphorin 3C)
- IFI6 (interferon alpha inducible protein 6)
- TPT1 (tumor protein, translationally-controlled 1)
- RPL37 (ribosomal protein L37)
- RPS14 (ribosomal protein S14)
- RPS24 (ribosomal protein S24)
- RPS10 (ribosomal protein S10)
- RPS25 (ribosomal protein S25)
- RPL17-C18orf32 (RPL17-C18orf32 readthrough)
- RPL9 (ribosomal protein L9)
- RPS15 (ribosomal protein S15)
- RPL35 (ribosomal protein L35)
- RPS13 (ribosomal protein S13)
- PDE10A (phosphodiesterase 10A)
- RASSF8 (Ras association domain family member 8)
- RPL38 (ribosomal protein L38)
- ZSWIM6 (zinc finger SWIM-type containing 6)
- TBCA (tubulin folding cofactor A)
- PRELID2 (PRELI domain containing 2)
- RPL8 (ribosomal protein L8)
- IFITM1 (interferon induced transmembrane protein 1)
- EPHA4 (EPH receptor A4)
- RPL19 (ribosomal protein L19)
- HDAC9 (histone deacetylase 9)
- HMGA1 (high mobility group AT-hook 1)
- RPS21 (ribosomal protein S21)
- AEBP2 (AE binding protein 2)
- SLC39A10 (solute carrier family 39 member 10)
- DDX60L (DExD/H-box 60 like)
- RPL32 (ribosomal protein L32)
- RPL11 (ribosomal protein L11)
- RPL7A (ribosomal protein L7a)
- MT1E (metallothionein 1E)
- CFAP299 (cilia and flagella associated protein 299)
- RPS17 (ribosomal protein S17)
- ZBTB20 (zinc finger and BTB domain containing 20)
- RPS11 (ribosomal protein S11)
- SLCO1B3-SLCO1B7 (SLCO1B3-SLCO1B7 readthrough)
- ASTN2 (astrotactin 2)
- ZFP36L1 (ZFP36 like 1 zinc finger CCCH-type)
- RPS16 (ribosomal protein S16)
- RPL21 (ribosomal protein L21)
- WDR27 (WD repeat domain 27)
- TTC3 (tetratricopeptide repeat domain 3)
- EGFR (epidermal growth factor receptor)
- LGALS1 (galectin 1)
- IFIH1 (interferon induced with helicase C domain 1)
- PLSCR1 (phospholipid scramblase 1)
- NEK10 (NIMA related kinase 10)
- PALM2AKAP2 (PALM2 and AKAP2 fusion)
- RPL30 (ribosomal protein L30)
- ISG15 (ISG15 ubiquitin like modifier)
- RPL27A (ribosomal protein L27a)
- SP100 (SP100 nuclear body protein)
- RACK1 (receptor for activated C kinase 1)
- RPS20 (ribosomal protein S20)
- RPS5 (ribosomal protein S5)
- DPYD (dihydropyrimidine dehydrogenase)
- DPH6 (diphthamine biosynthesis 6)
